Set: CPC006 PC3 6H-curcumin-48.0
Species: Homo sapiens
Database: Enrichr library LINCS L1000 Chem Pert
Set type: genes differentially expressed after treatment with a drug or compound
Resource: https://clue.io/

Up-regulated or higher (123):
KHDRBS1, TRPM3, AVEN, NPHP4, PLXNB2, NOS2, WSB1, PSMB5, NPM3, COX7B, NR3C1, ADCY9, AAGAB, IL27RA, HSP90B1, WASHC3, IPPK, INPP5B, ADH5, RREB1, PAX4, CEBPZ, SYTL2, TGM3, TLE4,
ZNF586, RIPOR1, HAVCR1, DOCK6, PTPRJ, PLA2G2E, NR0B2, PLCE1, DICER1, TJAP1, HSPH1, ICOS, C6orf120, TADA3, ITGA4, ISYNA1, C2CD5, CPD, IL16, IFNA14, TGFB2, CYP2W1, TM9SF1, DTX2, ZSCAN18,
COL4A3, CEP76, NR4A3, ZSCAN2, NOTCH2, BCKDHB, BAX, IGHMBP2, PLEKHA6, MACO1, IDH3B, KHDRBS2, CA3, LAP3, PHGDH, LMF2, ID4, OPTN, ZBTB24, PRR14, IGHM, P2RX5, PSG3, SLC27A3, TBC1D1,
HUNK, MPP3, PPP2R2D, CD44, PIP, GNRHR, PTN, CMAS, ZNF512B, ITIH4, PSORS1C2, RRAGA, ITSN1, OR10J1, NSUN6, ACKR4, CBLB, PTK2B, TG, IBTK, INF2, CDH6, KIAA0894, ZWILCH, CCND2,
TGM2, GSAP, TANK, PSMB4, MEAK7, DTNA, COX7A2, IFI44L, ITPR1, NPAS2, RAB3GAP1, PMS2P1, LAPTM5, DMWD, MARF1, FKBP1A, PDGFRA, MCTP1, PTMA, CA12, RITA1, IFNW1, PIP4K2A

Down-regulated or lower (165):
CDC37, PLXND1, GYS1, CCDC40, CHI3L1, BBS7, HCG4B, ASGR2, FKBP4, BHLHE40, HFE, FHL2, AMBN, RITA1, DSG2, ABCG1, RALA, PPP1R17, ACVRL1, BAHD1, PLAAT1, P4HTM, IPO13, BBS9, ADH1A,
EDNRB, ATG12, ACAT1, HBS1L, EGFR, RHOV, RUVBL1, STAT5B, HLA-DOA, ABLIM1, CHRNG, HSD17B12, H4C4, ADGRL4, EHMT1, CACNB1, NNT, SPAG7, CASP3, CPSF1, CASP6, GABRA4, HEG1, RECK, NOSIP,
HROB, JMJD6, DDX3X, DHX34, HLA-DQB1, GAP43, ARHGAP25, C6orf62, KIF14, ABCA5, ADAMTS2, EHBP1, CCL5, OSGIN1, ASGR1, AMDHD2, CCN2, GP2, DEPDC1, EED, BLTP2, DCLK2, ACVR2B, GRAMD1C, LPGAT1,
CEP131, DNAJA3, RASGRF1, ADAM11, BABAM2, PSME2, ABCD2, ERAP1, CCDC33, FOXG1, AMACR, OPLAH, GOSR2, MAPKAPK2, ACSBG1, ABCF1, AQP6, DEPDC5, FBXO38, EXO5, ARID3B, DCP1A, PCM1, PSMA7, CHN2,
ALDH5A1, AGRP, FDFT1, GJB1, DCPS, BNIP3L, HDAC6, ETV5, HGFAC, FRZB, DENR, TMCO1, ASMT, HLA-DPA1, CLCN4, PAXBP1, CGREF1, ZPBP, ATP6V1C1, ABCA6, CCT8, CASP10, CENPM, CREBBP, HDLBP,
RAC2, GYPA, RNPS1, CLINT1, FOXA2, DAB1, CBX8, LYRM1, GABRE, ANKRD10, GGA1, CSH1, AURKA, BMP2K, DNAL4, SMNDC1, CARMIL1, PSMD9, DSN1, ATXN7L1, SORBS3, DDX39A, HIKESHI, PSMD2, CCNT2,
LSM5, APOC2, CHST2, SH3BP5, LIPA, FLOT1, AIPL1, MTERF3, CA4, DUSP1, BMP7, NGRN, HAND2, SQOR, ARHGAP35
